DUT
Homo sapiens, Harmonizome dataset CM4AI KOLF21J CRISPRi Gene Perturbation Atlas

deoxyuridine triphosphatase. This gene encodes an essential enzyme of nucleotide metabolism. The encoded protein forms a ubiquitous, homotetrameric enzyme that hydrolyzes dUTP to dUMP and pyrophosphate. This reaction serves two cellular purposes: providing a precursor (dUMP) for the synthesis of thymine nucleotides needed for DNA replication, and limiting intracellular pools of dUTP. Elevated levels of dUTP lead to increased incorporation of uracil into DNA, which induces extensive excision repair mediated by uracil glycosylase. This repair process, resulting in the removal and reincorporation of dUTP, is self-defeating and leads to DNA fragmentation and cell death. Alternative splicing of this gene leads to different isoforms that localize to either the mitochondrion or nucleus. A related pseudogene is located on chromosome 19. [provided by RefSeq, Jul 2008] (NCBI Entrez Gene Database, 1854)

Set type: gene perturbation
Association: gene-gene perturbation associations by differential expression of gene A following perturbation of gene B
Measurement: gene expression by RNA-seq

Increased expression (302):
BMF, SNX31, BRDT, BRINP2, TGM4, AHSG, BHLHE40, PRODH, SLC2A9, ALX1, CLDN23, SLC51B, ADAM8, RNF17, BTN1A1, ABCA12, SLC5A2, TRIM68, BIK, GJB5, KCNJ4, KLF9, FERMT3, B9D2, SPX,
NFE2, SELP, ACSS1, CBLIF, HRC, IQCN, R3HDML, PNMA8B, BCHE, TSPAN12, FGL2, OVCH1, CPNE3, MILR1, ZAP70, TSHZ1, DRICH1, PRICKLE4, SLC16A11, DGAT2L6, AKR7L, AKAP10, MS4A4A, DUS3L, HMX1,
SLC46A3, SLC23A3, ASPDH, ANKRD22, OR2AG1, ATOH1, KCNJ8, FHL5, GMNC, MROH6, ADAMTSL5, SFTPB, PTGER1, NLRP10, MS4A15, PARP10, SPINK14, MYOM2, FLI1, NCCRP1, SLC22A13, KCNE4, SLC15A4, FAM90A1, GDNF,
MUC20, LRG1, C19orf67, CD68, THSD8, PKD2L1, BLM, PROC, PIRT, TMEM40, ASB5, MYL10, GATA1, GATA3, SLC22A8, SLC22A1, PRDM6, BEST2, ALX4, ZNF529, IRF2-DT, SMIM45, H4C14, GPR15LG, CLEC20A,
MEIOSIN, H2BC3, CCN5, MYOCOS, ODAD1, DNAAF19, GNGT2, ELFN2, LGSN, NPIPB7, OOSP1, OAS3, PCDHA7, ACOT1, COX7A1, TMEM229A, PRB1, HLX, HRH4, ABCC3, SOX1, NYAP2, DNAJC5G, PARP9, SVEP1,
PCDHB10, C7orf57, CDKN2A, CCR9, EXOC3L2, C1QL2, PRRT1, TPTE, IL6, DEPDC7, CXCL14, CKM, CSDE1, CFAP99, EQTN, CSNK2A3, OPRK1, DKK4, TNR, DQX1, SERPINB10, KLHL6, HHATL, CPSF4L, FAM222A,
TIGD3, WFDC8, FAM177B, AKNAD1, EXTL1, CFB, SHOX2, FCN3, FRS3, GABRD, TBK1, GBA3, PMP2, APOD, FNDC8, CCL25, TMEM132D, SLA2, ABCG8, SLC11A1, MAB21L2, CTSS, HIGD2B, GCGR, RIBC1,
NMBR, FAIM2, GPR150, GBX1, CLEC18B, SMPD3, GALNTL5, OR52N1, TMEM31, PRSS33, ITGB2, NDNF, FIBIN, FAM209A, PCDHGA4, SEC14L6, HRCT1, GRIN3B, P2RX2, KLK11, MLIP, TEX11, LY96, GSDMA, KIF12,
CD22, GALNT9, IL23R, TLDC2, CACNA2D4, PRAP1, NAT16, KANSL3, FAM9B, ACADL, LRRC38, DEFB123, OR14A2, C2CD2L, IRX1, CDCP2, TTC36, ALLC, CLEC2A, PITX2, RNF224, PRRX1, POTEI, RNF222, JUN,
MC5R, HIC1, EXOSC8, PLGLB1, ALOX15B, RPH3A, ABCA13, OMA1, MAGOHB, SELENOK, RHOC, PTPN7, NR1D1, HSPA1L, AJAP1, ALDH4A1, TRIP12, CABLES2, ULK4, FAM124B, TNKS2, HSD17B10, RABGAP1L, GPR141, SANBR,
PARS2, DYNLT5, OSBPL7, TRIM38, H2BC26, ETFBKMT, LRBA, CHML, PTPA, ATG10, CLDND2, ZFP62, ZNF565, KDM3A, SH2B1, SCAMP5, RAB3GAP2, TBC1D8, SLC30A7, MED15, EIF3D, FAM204A, PRPF4, TLL2, CAMK2D,
CFAP58, SGSM2, AAK1, DKK3, FNTA, ZNF275, OTUB2, DAPK1, PHYKPL, CCT7, PPP3CC, NOP53, NDUFAF7, MAML1, ITPK1, TACC1, PTPN1, RETREG3, PXMP2, INAFM2, OPCML, LCOR, TMEM132B, ELK4, LRRTM3,
MGAT5, ANKLE2

Decreased expression (165):
RPL21, ESYT3, CRYL1, JUNB, SEC31B, CNTN2, RNF128, AFAP1L2, ERN2, NUDT8, GSTM2, OXTR, FSCN1, TSEN15, NUDT15, ATP8B4, AGBL2, TMEM213, EEF1B2, MADCAM1, OGFOD3, H4C12, NWD1, HYPK, IDUA,
GNRH1, MDH1, OR2B6, NDUFC2, COG4, CS, GPR87, TBC1D9, RPL22, NFIX, H2BC12, TAMALIN, ADGRG1, RPL17, RPL15, BCAR3, CTRL, NPM1, C1orf50, SEC23IP, CCDC81, PRB3, PCDHB15, TNS1-AS1, CFAP73,
CDC42SE1, TMEM139, BOLL, ZMYND12, MFSD6L, GADD45G, TPI1, CD70, CAMTA1, JSRP1, CR1L, PRSS53, ZNF831, GH2, LIN7C, TBCA, CARD6, RPL7, CHTOP, YWHAH, AGMAT, RNF144A, LMAN1, RPL34, BATF3,
NOB1, TCEAL8, PRIMA1, MUC3A, COL10A1, TUFM, DHX32, KRT10, GPS2, HDAC10, SMCO2, GPC5, HACD1, RGS5, ZNF428, GOLGA6L10, POMZP3, CDKL1, DUT, ZNF211, INVS, NUDCD3, FAM162B, RPS3A, CDK2AP2,
CCDC171, HLA-DOA, PSMD14, DAAM1, VLDLR, DCDC1, RPL22L1, TAMM41, PDK3, EEF1D, CC2D1B, KDSR, RHEBL1, RPS13, SFXN1, LPL, C18orf32, CD58, KIAA0232, KMT2C, RPN1, BCL7C, ODAD3, SND1, PAIP2,
UGP2, PHB2, ADAMTS3, SERPINE2, CDC40, METTL14, TSSC4, METTL1, RPL39, RPL36AL, CYTH1, H2AZ1, CCZ1B, MRPL24, RPL28, ACTR3, BANF1, EFCAB6, CALCB, ZNF136, ABCE1, ASPHD2, SNX12, DNPEP, NFKBIE,
PPIA, PIK3C3, L1CAM, ATP2A1, MMP23B, BCL2L10, TMEM121B, TRMO, CDHR1, HPSE, NKD2, HS3ST1, SYNJ2, BTN3A3, CFAP126
